Emergent Ig-Transmembrane Vsig Iv GSE146313 1
Homo sapiens, Enrichr library RNAseq Automatic GEO Signatures Human

Study: GSE146313
Set type: genes differentially expressed between conditions of a GEO RNA-seq study

Up-regulated or higher (250):
H2AC11, SERPINA1, PRNP, CLDN7, MCM7, LIG1, CLSPN, H1-3, LGALS4, SLC2A3P1, H2AC14, HMBS, ADCY3, H2AC21, NEMP1, H3C3, HPDL, LDHA, IGFBP2, TRIM14, MSH2, S100P, PAICS, DEPDC1B, ABCB10,
HK2, MCM2, DHRS11, KRT20, PGM1, H2AC19, SLC1A5, LMNB1, BIRC5, GALNT14, SLC7A1, NOX1, EIF4B, RRM1, ABCG2, MCMBP, H2BC15, TK1, PTTG1, TRIM31, H2BC11, H4C4, PGP, PCNA, ATAD2,
CCNB2, TBC1D1, GCNT3, APLP2, TMEM54, TOR4A, PXMP2, UBE2T, PYGL, OIP5, BRCA1, POC1A, H3C1, PRPS2, FOXM1, IQGAP3, MCM5, TPX2, COMTD1, H3C13, NUP210, CSPG4, MUC13, CRIP1, DNMT1,
SHMT2, H2AC13, FERMT1, NUP62CL, POLE, CDC6, H4C15, H3C10, IMPA2, H3C15, H4C8, TMX1, UQCRC2, HMGN2, CA2, H1-5, SAC3D1, TOP2A, SIGMAR1, ZWINT, RACGAP1, DTYMK, RP11-717K11.2, CA9, MCM3,
FANCA, EMC9, PCCB, DHFR, RANBP1, EIF1AXP1, ALYREF, CCL15, BUB1, H2BC13, CDC45, KIF4A, PTPMT1, DPEP1, CEACAM5, S100A6, ARC, MGLL, SUV39H1, CDT1, H1-2, CD82, ARPC1B, TM4SF4, NOLC1,
CENPM, AURKA, ACSL1, EIF4EBP1, HEPH, FEN1, OTULINL, GNPNAT1, ABHD14B, GEMIN4, GLO1, TCF19, CENPF, CDK1, DTL, PTGR3, POLE3, EXO1, SULF2, FUOM, CENPW, NCAPD3, TFDP1, UGGT1, MGST2,
MTHFD1L, SACK1D, RECQL4, ATP2C2, MYBL2, CLNS1A, PKMYT1, RNF6, H3C11, GALNT12, KRTCAP3, CORO2A, GTSE1, ADAM8, SUMO3, MYOM3, LCN2, LINC03040, CCNB1, POLD2, MCM10, PGRMC1, TMEM37, FANCD2, H4C16,
H4C1, LIMS2, UBE2C, ENDOD1, KIF2C, MACROD1, NANS, NCAPH, CDC25C, CYC1, KNSTRN, WDR76, SPAG5, RAD51, KIF22, CHAF1A, AEN, TYMS, GINS2, LRP8, E2F1, H3C8, H2AC12, MELK, ASF1B,
TMX2, POLA2, ASL, SIAE, MOCOS, UHRF1, PRC1, REG4, H2BC12, PRMT6, FADD, H4C14, WARS1, KIF15, CDCA5, POLQ, H3C7, TICRR, INCENP, OGT, ATP1B1, SNRPB, DNPH1, H2BC12L, H3C2,
CDC20, STEAP3, NHP2, SLC67A1, FANCI, H4C2, SLC44A1, H3C12, MCM6, H3C14, H2BC17, H2AX, PPIF, RAPGEFL1, MRAP2, AGMAT, NCAPD2, SEPTIN8, KIF20A, NUSAP1, H2BC10, MCM4, CDCA8, CIT, IL22RA1

Down-regulated or lower (250):
RPGRIP1L, CHD6, PIK3R3, ZFYVE1, ZNF655, STX3, BRSK2, WSB1, KLHL4, ARRDC3, SATB1, FNBP1L, ZFHX3, DNAH5, SYNRG, LUM, IL18, CCKAR, KLF12, CDKL5, GPC2, LGR5, TBCEL, UGCG, DST,
CREBBP, DYNC2H1, CCNG2, TMEM25, PROM1, TNFAIP3, CELSR3, RHOB, KLHL24, BIRC3, CDKN2B, FYN, RP11-313J2.1, MYT1, PBXIP1, FN1, BCL9, SUSD2, MTRNR2L8, RAB8B, PRSS23, PRKCG, BMPR2, PHF21A, NKD1,
CDKN1B, DPY19L3, CD37, OSTM1, SLC44A5, NBPF1, TGFBI, TIA1, SESN1, YPEL1, ABCC4, DLGAP4, STK38, KANSL1L, NDRG1, CCN1, FRAS1, LARGE2, CEP170, RASSF6, KDM5B, DOCK4, LRRC49, PARD6B, DICER1,
APH1B, DUSP16, ZNF431, PGM2L1, SOX4, AK9, ITPR2, ANKRD50, IGSF9, RFX6, FKBP7, CEMIP2, TP53INP1, UGT2B15, CD74, GNA14, AC112229.1, PALLD, PCDHGB7, TNRC6B, MTCL2, TTC6, ITGB8, DUSP10, AKAP12,
PBLD, GAB1, PXDC1, CCDC198, FAM222B, HIPK2, LAMC1, NAV1, PNRC1, CNN3, MAST4, CDKN1C, CEP162, MEX3A, PLAG1, WNT2B, MYOF, CREB5, ACTBP7, BRWD3, REV3L, EPHA4, PCDHB14, MEIS3, NREP,
ZNF69, CARF, SAMD12, IQCN, CCNJL, ELAPOR1, LCA5, SHANK2, SLC28A3, PTPN14, LRRTM2, ADGRF1, ZNF358, TNC, NFAT5, ZNF862, PRSS2, BMF, AREG, DNAJB4, TRIM24, TUBB3, PDZRN3, SPATA6L, SOX6,
ITPR1, VANGL2, ZNF608, CLSTN3, SLC25A29, PGGHG, SLFN5, CASTOR3P, PAX4, ETV1, PBX1, AC240274.1, FNIP1, SBK1, ABRAXAS1, SPATA7, DSP, ABCC5, MLXIP, MYO1B, RAB30, ELF1, SCG5, DNMT3A, MBIP,
CSRNP3, CITED2, PPP1R18, RNF44, PHC1, KDM6B, FILIP1L, SLC19A2, IKZF2, THBS1, RIMKLA, DBN1, FGD6, LRP2BP, RIMBP2, TSC22D1, TBC1D19, BCO1, FAM227A, TFDP2, ZNF195, RERE, EREG, VASH2, GRAMD1A,
MAP2, CLU, ANKRD52, NTN4, MAP2K6, TMEM131L, ATP13A4, SYNE1, GSAP, AMOT, THAP2, GDF11, CAV2, AAK1, SORBS2, ZNF532, CAMSAP2, AGPAT4, NRP1, SLC38A4, LAMB1, ATOH8, ZKSCAN1, SEZ6L2, PTPN12,
GTF2IRD2B, CBLB, FARP1, ZBTB20, RP11-335G20.7, RNF146, AFF4, PTPN21, TCEAL1, RAD17P1, PDGFA, AHR, GANC, ARHGAP24, TENT5A, TTPAL, TUBA1A, TENT5C, BDH2, RNF24, MTRNR2L6, CAV1, FRMD5, KLHL5, PCDHGA6
